Organism: Mus musculus
Source: Enrichr library Gene Perturbations from GEO
Set type: genes differentially expressed after knockdown, knockout, mutation or overexpression of the named gene
Resource: http://www.ncbi.nlm.nih.gov/geo/

Up-regulated or higher (308):
1700042O10Rik 2310043M15Rik 2610027H17Rik 2810416A17Rik 4633401B06Rik 4930429B21Rik 4930444M15Rik 4930526L06Rik 9130009I01Rik 9230108I15Rik 9230114K14Rik 9330199F22Rik A930024E05Rik Abca1 Accsl Actn3 Adam23 Ahnak2 AI467606 Ak7 Akr1b10 Akr1b8 Amhr2 Ampd3 Ankrd35
Anxa4 Anxa8 Apela Apobec3 Arhgap8 Ark2n Armcx1 Atp1b2 AW493563 B2m B830012L14Rik B930025B16Rik Bach2 Bbs2 Bhlhe40 Bnipl C030013E06Rik C130015C19 C77805 Ca2 Ca4 Cadps2 Calca Cass4 Cat
Cbr3 Ccn2 Ccnd1 Cd81 Cdc42se1 Cdhr1 Ceacam1 Celf4 Cfp Chd7 Chka Cisd3 Cited2 Clmb Cltb Cobl Coch Cripto Crmp1 Cth Ctsw Ctxn3 Cyp26a1 Cyyr1 D030029J20Rik
D10Ertd638e D10Ertd755e D15Wsu126e D1Pas1 D5Ertd255e Dcaf12l1 Dcbld1 Ddit4l Def6 Dgkh Dmtn Dnmt3b Dnmt3l Dpysl3 Dse Ebf1 Egr1 Enah Enox1 Epha2 Epop Eppk1 Eras F2r F2rl1
F630007L15Rik Fbxo32 Fgf15 Fgf17 Fgf4 Fgfbp1 Fgfbp3 Fkbp10 Fos Foxp1 Frmd5 Fstl1 G0s2 G3bp2 Gap43 Gask1b Gbp2 Gbp3 Gbp7 Gbx2 Gfod1 Gfpt2 Gins2 Gli1 Gli2
Glul GM10047 Gm11627 Gm14399 Gm16233 Golm1 Gpc4 Gpx7 Grb10 Grtp1 Gstt1 Gstt2 Hal Has2 Hck Hebp1 Hes1 Hhex Hk2 Hoxa1 Hoxa5 Hoxb1 Hsd17b14 Hspb8 Hyal1
Id1 Id4 Igf2bp2 Igip Insyn2b Iqgap2 Iqschfp Irak3 Irf2bpl Jup Kdelr3 Kdm2b Klf4 Klf9 Lama1 Laptm5 Ldha Lefty1 Lefty2 Lgals3 LOC100504837 Lockd Lpar4 Lrp2 Lrrc2
Ly75 Fez1 Map1b Mcf2 Mctp2 Med13l Mical1 Mpzl2 Mras Ms4a4d Myo18a Myo1f Myrf Napepld Ncoa7 Ndrg2 Ndufb11b Nefl Neurod1 Nid1 Nnat Nr0b1 Nuak2 Nupr1 Olig3
Mia Otx2 P3h4 Pakap Patl2 Pcolce Pde1b Pdzk1 Pea15a Pgap4 Phf21a Pir Pla2g1b Plagl1 Platr30 Plcd3 Plce1 Plin3 Pltp Pmel Pnma2 Pnp Pnp2 Pou4f2 Ppnr
Ppp1r1a Pros1 Prps1 Prps2 Prss8 Prune2 Psrc1 Ptprv Qser1 Raet1a Rgs19 Ripply3 Rnd3 Rtkn S100a10 Sack1h Scgb3a1 Sema4a Serpinb6c Serpine2 Sfrp1 Sfrp2 Sfxn1 Sgk1 Spp1
Shisa2 Slc27a2 Slc47a1 Slc6a15 Slc6a8 Slc7a3 Slco4a1 Smagp Smarca1 Snhg11 Snx24 Spink1 Spta1 Stmn2 Tcf7l1 Tcf7l2 Tcfl5 Tek Tenm3 Tenm4 Tet2 Tfeb Tgif1 Tgm1 Tgtp1
Tmem154 Tmem88 Tnfsf13 Tns3 Trh Trim2 Trim63 Trps1 Tspan5 Tspyl3 Tstd1 Tubb2a-ps2 Tubb2b Uhrf1 Upp1 Uprt Urah Vegfc Vwf Xaf1 Xkr5 Zdbf2 Zfhx3 Zfp141 Zfp36l1
Zfp423 Zfp57 Zfp623 Zfp654 Zfp988 Zic2 Zic5 Zmat4

Down-regulated or lower (292):
Slc30a2, Eogt, Zc3hav1, 4921524J17Rik, Slc5a10, Mfge8, Gramd1a, GM3601, Eddm13, Tst, Hmgn5, Tgif2, Krcc1, Gcm1, Arhgap42, Dap, Gde1, Rgs16, Cdc50b, Alpl, Sfmbt2, Mkx, Rbm47, Pygl, Rhox9, Plekhg2,
Tdrd5, Syde2, Peg12, Plekhg5, 5730510P18Rik, Serpinb9b, Atg16l2, Rims1, Brpf3, Ctnnal1, Kit, Ung, Vsir, Gls2, Slc38a4, Trim47, Pdxp, Pla1a, Prag1, Mrs2, Rimbp2, BC048679, Cd164l2, Calml4, Galk1,
Nfkbiz, Hpgd, Bnip3, Rflna, Lcp1, Zfp655, Efcab10, Mep1b, Immp2l, Aurkc, Gpr137b, 5730409N24Rik, Cyp1b1, Iffo2, Msc, Septin4, AU018091, Cldn7, Crip1, Pla2g4a, Slc7a9, Urgcp, Plbd1, Hk1, Ralgds,
Ist1, Gjb3, Mgat4b, Syt9, Hsdl1, Phf13, Zfp750, Anapc10, Gstm6, Atosa, Wwc2, Cep89, Rhpn2, Arpc1b, Tes, Cotl1, Actn2, Tafa5, Cpeb1, Pbk, AU015836, Tmem231, Coxfa4l3, Abtb3, Sox15,
Ckb, St6galnac2, Xylb, Fhod1, S100a6, Slco4c1, Slc25a20, Rhox5, Pierce1, Pnkd, Esam, Ca12, Fam171a1, Sdhaf4, Gpat2, Ninj1, Uaca, Dppa3, Pecam1, Fgd1, Rnf182, Tmem50b, Brme1, Nrk, Rhox6,
Kif3a, Lmo7, Fam81a, Gkap1, Cln6, Klhl13, Zfp758, Ttc28, Gstm1, Aard, Gstm3, Cerk, Lhx1, Gch1, Stag3, Ly6a, Fbp1, Ptges2, Dynll2, Cldn5, Bik, Oplah, Slc30a1, C230098O21Rik, Rbm46,
Phactr3, Tdrkh, Plcg2, Lxn, Crip2, Lclat1, Fkbp6, Zfp607b, Aasdh, Eps8l2, Xlr4b, Gca, Cpsf4l, Umodl1, Habp4, Fam221a, Irf6, Ttyh2, Pth1r, Tmem184b, Sptbn2, Cxcr4, Parp12, Nmt2, Tle6,
Ncmap, Lrrc31, Chdh, Spa17, Esrp1, Ctf1, Gng12, Actr3b, Icam4, Rai1, Ehhadh, Mbp, Pdlim4, Bcap29, Ttc21a, BC030867, Dmrt1, Armc2, Tfap2c, Mpc1, Ier3, Adam19, Gpat3, Gstk1, D15Ertd55e,
Uba1y, Mageb16, Rassf5, Pcgf5, Fabp5, Lrrc34, Plcd1, Has3, Map3k6, Fmr1nb, Aifm3, Chpt1, Trim25, Dll3, Ulk1, Saa3, Syce2, Chst8, Cfc1, Rhox4e, Erbb3, Atp8b1, Tmtc4, Rras, Ptgs1,
Mapk13, Enpp4, Kctd15, Abca7, Mpped2, 8030474K03Rik, B9d1, Gm15085, Rab6b, Rps6kl1, Itgb3, Gm527, Prkch, Rgcc, Efna1, Fermt3, Tex14, Sgo2a, Aif1l, Ak4, Rnaset2a, Wnk3, Adamts7, Cd276, Gstm2,
Slc40a1, Ceacam10, Kctd17, Ebi3, Dact1, Adgrg6, Ddit4, Fbxl12, SIGLEC5, Gata2, Gstz1, Ackr3, H2-T13, Cryz, Slc35d3, Glis3, Gm9, Lnx1, Gdpd1, Hey1, LOC102633824, Csrnp1, Gm11827, Lonrf1, Cphx1,
Il17rb, Tprn, Plekhh1, Diras2, Castor1, Dazl, Vpreb1a, Stk31, Crispld2, Pla2g4e, Calcoco2, Nuak1, Nkain4, Amn, Lgals1, Dner

Set: Tfap2c KO mouse GSE45941 sample 1490
Study: GSE45941
